Molindone
Homo sapiens, Harmonizome dataset DeepCoverMOA Drug Mechanisms of Action

Link: https://pubchem.ncbi.nlm.nih.gov/compound/23897
Set type: drug perturbation
Association: gene-small molecule associations by differential expression of gene following small molecule perturbation
Measurement: protein expression by mass spectrometry

High expression (99):
- DIPK1B (divergent protein kinase domain 1B)
- PIP (prolactin induced protein)
- NPRL2 (NPR2 like, GATOR1 complex subunit)
- SEPTIN4 (septin 4)
- TTLL4 (tubulin tyrosine ligase like 4)
- ENO1 (enolase 1)
- RPS20 (ribosomal protein S20)
- H2AZ1 (H2A.Z variant histone 1)
- TRIM29 (tripartite motif containing 29)
- GAPDH (glyceraldehyde-3-phosphate dehydrogenase)
- PACRGL (parkin coregulated like)
- ALDH1A1 (aldehyde dehydrogenase 1 family member A1)
- HSPA6 (heat shock protein family A (Hsp70) member 6)
- CHRD (chordin)
- H1-2 (H1.2 linker histone, cluster member)
- SFI1 (SFI1 centrin binding protein)
- CNTNAP4 (contactin associated protein family member 4)
- SH3BP2 (SH3 domain binding protein 2)
- TBC1D32 (TBC1 domain family member 32)
- CBX3 (chromobox 3)
- TMEM161B (transmembrane protein 161B)
- HNRNPC (heterogeneous nuclear ribonucleoprotein C)
- NPM1 (nucleophosmin 1)
- RPS8 (ribosomal protein S8)
- RPL31 (ribosomal protein L31)
- EEF1G (eukaryotic translation elongation factor 1 gamma)
- RPL12 (ribosomal protein L12)
- H2AC18 (H2A clustered histone 18)
- RNF146 (ring finger protein 146)
- LDHA (lactate dehydrogenase A)
- H3C15 (H3 clustered histone 15)
- RPL36AL (ribosomal protein L36a like)
- BLTP3A (bridge-like lipid transfer protein family member 3A)
- ZNF385B (zinc finger protein 385B)
- SP100 (SP100 nuclear body protein)
- HNRNPU (heterogeneous nuclear ribonucleoprotein U)
- DNAH14 (dynein axonemal heavy chain 14)
- CNBP (CCHC-type zinc finger nucleic acid binding protein)
- RPL10A (ribosomal protein L10a)
- COMTD1 (catechol-O-methyltransferase domain containing 1)
- TUBA1A (tubulin alpha 1a)
- ACTBL2 (actin beta like 2)
- RPS23 (ribosomal protein S23)
- TUBB3 (tubulin beta 3 class III)
- H2BC18 (H2B clustered histone 18)
- TMEM64 (transmembrane protein 64)
- TAFAZZIN (tafazzin, phospholipid-lysophospholipid transacylase)
- WDR90 (WD repeat domain 90)
- HSP90AA1 (heat shock protein 90 alpha family class A member 1)
- H1-4 (H1.4 linker histone, cluster member)
- MYH7B (myosin heavy chain 7B)
- H2AC21 (H2A clustered histone 21)
- EZR (ezrin)
- NEK4 (NIMA related kinase 4)
- HMGB1 (high mobility group box 1)
- FBXW8 (F-box and WD repeat domain containing 8)
- KMT2B (lysine methyltransferase 2B)
- RNF114 (ring finger protein 114)
- RPS14 (ribosomal protein S14)
- SLIRP (SRA stem-loop interacting RNA binding protein)
- PTK6 (protein tyrosine kinase 6)
- RGN (regucalcin)
- DOHH (deoxyhypusine hydroxylase)
- CFL1 (cofilin 1)
- RPS6 (ribosomal protein S6)
- TRIR (telomerase RNA component interacting RNase)
- MLH3 (mutL homolog 3)
- NFYB (nuclear transcription factor Y subunit beta)
- DYNLL1 (dynein light chain LC8-type 1)
- HSPD1 (heat shock protein family D (Hsp60) member 1)
- ITPR2 (inositol 1,4,5-trisphosphate receptor type 2)
- PIP5K1C (phosphatidylinositol-4-phosphate 5-kinase type 1 gamma)
- TPI1 (triosephosphate isomerase 1)
- RPL37A (ribosomal protein L37a)
- RPL18A (ribosomal protein L18a)
- ATP5IF1 (ATP synthase inhibitory factor subunit 1)
- SERBP1 (SERPINE1 mRNA binding protein 1)
- ANXA2 (annexin A2)
- AEBP2 (AE binding protein 2)
- ZNF296 (zinc finger protein 296)
- MLF1 (myeloid leukemia factor 1)
- HNRNPA1 (heterogeneous nuclear ribonucleoprotein A1)
- NAP1L1 (nucleosome assembly protein 1 like 1)
- HSPA8 (heat shock protein family A (Hsp70) member 8)
- PARP16 (poly(ADP-ribose) polymerase family member 16)
- RPL3L (ribosomal protein L3 like)
- GVINP1 (GTPase, very large interferon inducible pseudogene 1)
- PRRX2 (paired related homeobox 2)
- ZBTB5 (zinc finger and BTB domain containing 5)
- TANC2 (tetratricopeptide repeat, ankyrin repeat and coiled-coil containing 2)
- MKS1 (MKS transition zone complex subunit 1)
- MARCHF7 (membrane associated ring-CH-type finger 7)
- PPIA (peptidylprolyl isomerase A)
- RPS15 (ribosomal protein S15)
- GK5 (glycerol kinase 5)
- GAS6 (growth arrest specific 6)
- AMPD1 (adenosine monophosphate deaminase 1)
- PREX1 (phosphatidylinositol-3,4,5-trisphosphate dependent Rac exchange factor 1)
- RPS11 (ribosomal protein S11)

Low expression (100):
PPP1R2B EPDR1 FSTL1 TNFSF9 FZD2 TSPAN3 BID ARSG ZBTB44 C15orf61 SLC16A6 SLC37A1 GKAP1 ZC3H6 S100A6 TULP4 LMBR1 VWA1 PTTG1IP FTL METTL22 CLTA TIGD1 PGAP4 BORA
FAM3A DRC4 B9D1 OPA3 TMEM135 COX5B IKBKG FKBP14 C18orf32 RNASET2 GJB3 HINT3 FDXACB1 ADAP2 XIRP1 FZD1 CEP57 ALDH3B1 VAMP4 PLSCR3 PPP2R5C ZNF250 PTMS SLC25A38 CD63
SRD5A3 L1RE1 SERPINI1 LCORL NDUFB11 IAH1 PLEKHA7 CSRNP2 LIME1 C8orf82 TMTC2 ITM2C SS18L1 FANCC FGFBP1 HACD1 ARMC7 ZNF729 DMGDH MT-ND5 ELAPOR2 MT1L FBXL15 NMU IER2
NAGS SLC9B2 NDUFB8 SLC35F6 UQCC6 ZNF445 BCL9 ZFP36L1 IFIH1 WWOX ADGRE2 PDZD11 YBEY SERINC1 UNC119 ANKRD13C PPP1R35 CTDSPL XPA SGTB FBXW2 ZNF888 ZFP1 CBR3 ABHD17A
